IRX1
Homo sapiens, CM4AI KOLF21J CRISPRi Gene Perturbation Atlas, Harmonizome

Up-regulated genes (299):
TRIM77 C2CD2 TMEM150B DLK2 DNASE2B MORN5 PCDHAC2 FAM161B VN1R1 ALDH3A1 HS6ST1 OR10A4 MYOM3 PTH2 CDH5 LRRC31 ALDH3B2 MUCL1 GUCA1C OR14A16 LCA5L SLC12A3 SIGLEC11 RSPH4A DHX57
BDKRB2 BMP5 MIA TDRD9 LY75 PRB4 OR2A12 NEFH ICAM2 IRS2 ZIM2 SP6 SNAI2 MCM8 RAI14 CFAP45 HLF CD226 TTC9B AQP6 TSPYL6 CABP7 HBA1 PCDH8 GCDH
CSNK2A3 ATOH8 TMEM225B MAP3K19 UCN ISL1 CCDC42 CMTM5 FAM25G OVOL3 SETD9 EHF KLK3 RAD51D RNASE9 LECT2 ADRB1 IL4I1 OR2B6 MFAP5 AP1G1 POTEI POM121C MINDY4B CHST8
TMEM132C OR2H2 KLHDC1 TBC1D3I CTXND1 SPATA33 STING1 SLC51B TMEM229A PPY NYX UBA7 GPR68 EBLN1 LGI1 GPX5 WRAP73 C1QTNF9B LOXL4 MB EFCAB10 FAM90A1 SMIM22 PRB2 C20orf144
KLF1 GJB3 ETV2 CFAP46 NOVA1 UBE3D GADL1 C16orf86 CFB PLET1 FAM187B POTEF SON CCL25 FAM25C SLAMF7 C2CD2L MMP10 TMEM132E CCL27 SEMG1 OLFML1 RNF141 H1-4 TRIM74
GTF2A1L GSTM5 CFAP57 DNAAF9 ZNF99 INSL3 CD8B2 GPR85 PGR ZAR1L DUSP9 EFCAB9 OGFOD3 PRDM16 LAMP3 SAMD7 PIK3R6 NLRC3 LPAR5 RUVBL1 NLRP5 OR2A1 FABP2 WNT7A TARM1
CFAP107 PRSS22 APOBEC3A CC2D2A TMPRSS11A ADCK2 C9orf153 C1orf162 TMPRSS3 PCDHGA12 THSD7B ARHGAP6 PYM1 IL1B C5orf52 LRRN4 UBE2O GBX2 OLIG2 CALML6 KCNA1 DEPP1 PECAM1 RBBP8NL CEBPE
SLC5A8 SMYD1 APOC2 PYHIN1 TTPA PCDHB9 CCNC MBNL1 GPX3 IL17REL HTR4 MCCD1 VMO1 ECHS1 LDLRAD2 HCST KCNIP4 EPHB2 NXPE4 OR14K1 TRABD PDE4B RGSL1 OSTN TMEM236
DUOX2 SBK2 NEMF VWA3A PCDHA13 MAB21L2 FKBP1A OR56A4 CCDC17 CRX MAML1 WNT8B MGARP FGL1 ZNF681 BTG4 DOK2 FIBIN CSNK1A1 C8A ADAT3 KCNK3 TENT5D TP53AIP1 NUP58
STYXL2 ARMS2 GBP1 STRA8 SSMEM1 TBX22 PGC PXYLP1 S1PR1 CRHBP DNAJC30 IRF4 ZNF276 KCNJ9 PTTG1IP NUTM2A GSG1L2 PPP1R27 IL5RA GOLGA8R DHCR24 GOLGA6L4 KCNJ1 ATP10B GDPD2
SPDYC GEMIN7 CCNG2 ARMC7 GAPDHS CPSF6 ERICH4 TFEC TAFA3 TMEM212 TMEM121 HAND1 FAM163A SPINT3 SLC38A3 C7orf33 FCMR GATA6 TTBK1 ZFP28 PAX3 LRRTM4 ABRAXAS1 ZNF721 ZNF398
CLBA1 FOSB ADGRD1 NAA11 SFRP4 GPC4 EPHB3 CALHM3 GPN1 DNAJC5G CCR3 ABHD17B OPALIN SERPINA11 ODAPH ZNF703 BTNL9 SMC1B CAMK2B MR1 TEX35 DEFB107B RNF130 APBB3
